Experiment: CREB1 DEPLETION HUMAN GSE12056 CREEDSID GENE 68 UP
Species: Homo sapiens
Database: ChEA3 benchmark signatures
Content: genes that go up after a single transcription factor is knocked out, knocked down or overexpressed (GEO study)

Genes (302):
ABL1, ACTB, ACTG1, ALDH1A2, ALDOA, ANKRD17, ANTXR2, ANXA2, AP3S1, ARCN1, ARF4, ARG2, ARPC1A, ATF4, ATP5ME, BAG6, BHLHE40, BIRC6, BZW1, CALU, CAP1, CAPN2, CCNB1IP1, CCNI, CD24,
CD3D, CD55, CD69, CEBPB, CFHR1, CHP1, CHSY1, CKS2, CLIC1, CMBL, CMC1, CMC2, CNIH1, COL15A1, COX7A2L, CPOX, CRKL, CRY1, CS, CTCFL, CTSB, CTSH, CXCL8, DCAF6, DDIT4,
DDOST, DDX21, DDX5, DEGS1, DHCR24, DLK1, DSG2, DYNLL1, DYNLT1, EAF1, EEF2, EGR1, EIF2S3, EIF3I, EIF4A1, EIF4G2, EIF4H, EIF5, ENC1, ENO2, ERH, EZR, FBL, FN1, GADD45A,
GBE1, GCSHP5, GFPT1, GLYR1, GPAT3, GTF2H3, GTF2IP1, H19, H3P6, HACD3, HADHB, HDAC1, HK1, HNRNPA1P10, HNRNPA3, HPCAL1, HSP90B1, HSPA5, HSPA8, HSPB1, ICE1, ID1, IER2, IER3, IER5,
IFITM1, IGF1, IGF2R, IGFBP4, IPO7, ITGA5, JUND, KCTD20, KCTD9, KIF2A, KLF10, KLF6, KRT18, KRT19, KRT8, LAPTM4B, LARP1, LBR, LDHA, LGALS1, LIN28B, LINC00520, LPIN1, LYRM1, MAGEA1,
MAGEA12, MAGEA3, MAGEA6, MAGEB2, MALAT1, MAP1B, MAP1LC3B, MCL1, METTL2A, MICA, MIF, MIMS2, MIR21, MIR4435-2HG, MKNK2, MOB1B, MRAP2, MRPL16, MRPS10, MRPS18B, MS4A3, MS4A4A, MSMO1, MT-CO1, MT-ND3,
MT-ND4, MTCH1, MYB, MYC, MYL12A, MYL12B, NACA4P, NBPF10, NBPF11, NBPF14, NBPF15, NDUFAB1, NDUFB4, NDUFV2, NDUFV3, NEAT1, NEK7, NIP7, NORAD, NPTN, NUDT19, NUDT3, NUDT4, ODC1, P4HB,
PABPC4, PANK3, PCBP1, PDGFA, PDIA6, PDZD11, PEA15, PGK1, PHACTR2, PIGP, PKD1P1, PLIN3, PLOD3, PLP2, PMAIP1, PMS2P3, PMS2P6, PNMA8A, POM121C, POP5, PPIB, PPID, PRDX4, PRR11, PRR13,
PRRC2C, PTP4A2, PTTG1IP, RAB11FIP1, RAB13, RAB1A, RAB27A, RAB4A, RABAC1, RAP1A, RARS1, RFK, RHOBTB3, RIOK3, RNASET2, RPL6, RPL7L1, RRM2, RSL1D1, S100A11, SAMSN1, SDF2L1, SEC16A, SEC31A, SEC61G,
SEH1L, SELENOS, SEM1, SEPHS2, SERINC1, SERPINH1, SF3A3, SFPQ, SH2B3, SLC25A32, SLC2A14, SLC2A3, SLC38A1, SLC38A2, SLC7A5, SMAP1, SMG1, SMYD3, SNHG16, SNHG6, SOCS2, SON, SSR2, STARD4, STIL,
SUMF2, SYPL1, TAGLN2, TFRC, TGFBR3, TIMP1, TIPARP, TM9SF2, TMBIM6, TMEM116, TMEM123, TMEM158, TMEM181, TMEM258, TMEM263, TMEM41B, TMEM97, TMSB10, TMX2, TOMM20, TOMM7, TPI1, TRAM1, TRIB2, TRIM27,
TRIM44, TRMT112, TSPAN31, TTC3, TUBA1A, TUBB3, TUBB4B, TXNDC5, UBC, UBE4A, UBP1, UFD1, UQCRQ, UTP3, VCL, VIM, WAC-AS1, WDR54, WDR82, WT1, YIPF5, YME1L1, YWHAB, YWHAG, YWHAQ,
ZFAS1, ZKSCAN1
